# CPC015 MCF7 6H-prednicarbate-10.0

Organism: Homo sapiens
Source: Enrichr library LINCS L1000 Chem Pert
Set type: genes differentially expressed after treatment with a drug or compound
Resource: https://clue.io/

Up-regulated or higher (16):
ADRA1A, ASAH1, ALG12, IL16, DOCK9, ARF6, DPF2, WASHC3, SOS2, CHN2, CEP104, CDK6, CCND2, ANKRD2, CLCNKB, NPRL3

Down-regulated or lower (14):
- ACO2 (aconitase 2)
- ATAD2 (ATPase family AAA domain containing 2)
- ATF1 (activating transcription factor 1)
- ATP2C1 (ATPase secretory pathway Ca2+ transporting 1)
- BCAT2 (branched chain amino acid transaminase 2)
- CCDC92 (coiled-coil domain containing 92)
- COPS7B (COP9 signalosome subunit 7B)
- EZH2 (enhancer of zeste 2 polycomb repressive complex 2 subunit)
- GINS2 (GINS complex subunit 2)
- HCG4B (HLA complex group 4B)
- HMOX1 (heme oxygenase 1)
- NFATC4 (nuclear factor of activated T cells 4)
- RETREG2 (reticulophagy regulator family member 2)
- TM9SF1 (transmembrane 9 superfamily member 1)
